Set: Striatum Protein Module pM38 (Plum1) PMID26900923
Species: Homo sapiens
Database: Enrichr library HDSigDB Human 2021
Study: PMID:26900923
Set type: gene signatures collected for Huntington's disease research
Resource: https://www.hdinhd.org/

Genes (104):
- ACAA2 (acetyl-CoA acyltransferase 2)
- ACTL6B (actin like 6B)
- ADH5 (alcohol dehydrogenase 5 (class III), chi polypeptide)
- ADPRH (ADP-ribosylarginine hydrolase)
- AGPS (alkylglycerone phosphate synthase)
- ANKS1A (ankyrin repeat and sterile alpha motif domain containing 1A)
- AP5B1 (adaptor related protein complex 5 subunit beta 1)
- ARID2 (AT-rich interaction domain 2)
- ARMCX4 (armadillo repeat containing X-linked 4)
- ATP6V0A2 (ATPase H+ transporting V0 subunit a2)
- ATRX (ATRX chromatin remodeler)
- AXIN1 (axin 1)
- CACNG7 (calcium voltage-gated channel auxiliary subunit gamma 7)
- CAPRIN1 (cell cycle associated protein 1)
- CDK13 (cyclin dependent kinase 13)
- CHD8 (chromodomain helicase DNA binding protein 8)
- CLCC1 (chloride channel CLIC like 1)
- CLIC6 (CLIC family member 6)
- COG3 (component of oligomeric golgi complex 3)
- COQ9 (coenzyme Q9)
- CPD (carboxypeptidase D)
- CPPED1 (calcineurin like phosphoesterase domain containing 1)
- CRTC3 (CREB regulated transcription coactivator 3)
- CTDP1 (CTD phosphatase 1)
- CTSL (cathepsin L)
- CTSV (cathepsin V)
- DMXL1 (Dmx like 1)
- DPF2 (double PHD fingers 2)
- DUT (deoxyuridine triphosphatase)
- DYNC1I1 (dynein cytoplasmic 1 intermediate chain 1)
- EEF1D (eukaryotic translation elongation factor 1 delta)
- EHBP1 (EH domain binding protein 1)
- EMB (embigin)
- EPRS1 (glutamyl-prolyl-tRNA synthetase 1)
- FERMT3 (FERM domain containing kindlin 3)
- FIP1L1 (factor interacting with PAPOLA and CPSF1)
- FNBP1 (formin binding protein 1)
- GAA (alpha glucosidase)
- GEMIN2 (gem nuclear organelle associated protein 2)
- GOLGA3 (golgin A3)
- GOLGA4 (golgin A4)
- GOLGA5 (golgin A5)
- GPC4 (glypican 4)
- GSKIP (GSK3B interacting protein)
- HMGCLL1 (3-hydroxy-3-methylglutaryl-CoA lyase like 1)
- HSDL2 (hydroxysteroid dehydrogenase like 2)
- IAH1 (isoamyl acetate hydrolyzing esterase 1 (putative))
- IGF2R (insulin like growth factor 2 receptor)
- KATNB1 (katanin regulatory subunit B1)
- KCNH7 (potassium voltage-gated channel subfamily H member 7)
- KCTD2 (potassium channel tetramerization domain containing 2)
- KDM3B (lysine demethylase 3B)
- LARP6 (La ribonucleoprotein 6, translational regulator)
- LIMD1 (LIM domain containing 1)
- LSP1 (lymphocyte specific protein 1)
- MIGA2 (mitoguardin 2)
- MINDY4 (MINDY lysine 48 deubiquitinase 4)
- MPI (mannose phosphate isomerase)
- NRXN3 (neurexin 3)
- NUBP1 (NUBP iron-sulfur cluster assembly factor 1, cytosolic)
- OGFOD2 (2-oxoglutarate and iron dependent oxygenase domain containing 2)
- OSBPL6 (oxysterol binding protein like 6)
- PCBP1 (poly(rC) binding protein 1)
- PCSK2 (proprotein convertase subtilisin/kexin type 2)
- PDCD4 (programmed cell death 4)
- PEX14 (peroxisomal biogenesis factor 14)
- PLXNB2 (plexin B2)
- PPP1R14A (protein phosphatase 1 regulatory inhibitor subunit 14A)
- PPP4R2 (protein phosphatase 4 regulatory subunit 2)
- PSMD4 (proteasome 26S subunit ubiquitin receptor, non-ATPase 4)
- PSME3 (proteasome activator subunit 3)
- RETREG3 (reticulophagy regulator family member 3)
- RIT2 (Ras like without CAAX 2)
- RPL31 (ribosomal protein L31)
- RPS6KC1 (ribosomal protein S6 kinase C1)
- SCYL2 (SCY1 like pseudokinase 2)
- SEC13 (SEC13 homolog, nuclear pore and COPII component)
- SLC8A1 (solute carrier family 8 member A1)
- SMG7 (SMG7 nonsense mediated mRNA decay factor)
- SMS (spermine synthase)
- SNAP23 (synaptosome associated protein 23)
- SPRED1 (sprouty related EVH1 domain containing 1)
- TENM3 (teneurin transmembrane protein 3)
- TNPO1 (transportin 1)
- TNRC6B (trinucleotide repeat containing adaptor 6B)
- TP53BP1 (tumor protein p53 binding protein 1)
- TRIM24 (tripartite motif containing 24)
- UBA2 (ubiquitin like modifier activating enzyme 2)
- UBAP2L (ubiquitin associated protein 2 like)
- UFD1 (ubiquitin recognition factor in ER associated degradation 1)
- UNC119 (unc-119 lipid binding chaperone)
- UNC79 (unc-79 subunit of NALCN channel complex)
- UQCC2 (ubiquinol-cytochrome c reductase complex assembly factor 2)
- UROD (uroporphyrinogen decarboxylase)
- USP14 (ubiquitin specific peptidase 14)
- USP54 (ubiquitin specific peptidase 54)
- VAMP1 (vesicle associated membrane protein 1)
- VIPAS39 (VPS33B interacting protein, apical-basolateral polarity regulator, spe-39 homolog)
- VIRMA (vir like m6A methyltransferase associated)
- VPS26C (VPS26 endosomal protein sorting factor C)
- WASF3 (WASP family member 3)
- WDR77 (WD repeat domain 77)
- WDSUB1 (WD repeat, sterile alpha motif and U-box domain containing 1)
- ZFYVE27 (zinc finger FYVE-type containing 27)
